Organism: Homo sapiens
Source: Harmonizome dataset DeepCoverMOA Drug Mechanisms of Action
Set type: drug perturbation
Association: gene-small molecule associations by differential expression of gene following small molecule perturbation
Measurement: protein expression by mass spectrometry

High expression (99):
EPB41L1, ENO1, TBX3, ARHGAP28, C12orf57, RFNG, EPN3, TMEM175, ATXN7L3B, F13A1, ABTB3, MAGEA12, PABPN1, GSE1, PEX12, VCPKMT, LMBR1, IFFO2, SOX7, KLHL29, TTC9C, ZNF576, DHRS2, SDC1, FGFR1OP2,
PANK1, HOXB9, NFE2L3, TMEM259, EVL, DUSP22, TMEM64, ZNF276, CHST15, SAMTOR, PLEKHJ1, PPP2CA, MRNIP, PLEKHG2, SLF2, DBI, RNF187, ZNF101, CCDC9B, CUTA, B2M, MYCBP, DESI2, IL17RB, ATP9A,
NIPA2, DYNLT2B, XIRP1, LTN1, FAM234A, USP1, SHQ1, SFI1, MSH5, STMN2, COMMD6, NADK, NIPA1, SELENOW, TRHDE, PER2, CEP112, IFITM3, PDCD7, PSMG4, MBOAT1, KBTBD6, DAPK2, SVIP, TULP4,
TMEM129, TPGS2, REEP3, RCHY1, HIPK2, RCBTB1, EVA1C, CIPC, FBXO31, MTPN, CRTC3, ARL6IP1, SOX4, MAGEA2, KPTN, ZNF239, HAPLN3, TPM2, SGCE, FAT4, IFT38, GABARAPL1, PPP1CC, POLR2K

Low expression (100):
ALPK3, NALCN, SEPTIN4, SLC26A11, CASZ1, CHRD, EPHA4, VIM, SMC1B, CROCC2, SF1, EIF4EBP1, IFNGR1, PCDHGA10, SH2B3, BRD7, CAV2, RGL3, PIP, TEN1, SH2B2, HINFP, DNAJB9, CKM, MRPS18C,
SUMO1, IGFN1, RNPEPL1, SMAP1, ZBED8L, KCTD21, ARHGEF35, VASN, MTMR8, PFKFB1, LRRC8B, PDE9A, SET, COL13A1, GIN1, CABLES1, SLC30A6, KMT5B, ZNF219, SPEG, RNF4, CYP4V2, PCTP, MFSD6, MYO15B,
NGFR, ZMYM6, RPL26, STARD3NL, FN1, ADAMTS7, LINGO1, GLRX, FGF19, ZNF658, BSN, KLK7, NOTCH3, ABCD4, KIAA0232, JAGN1, ABCD1, PSMC1, TNNC2, PLEKHH2, AMACR, LMF1, RABEP2, SCNN1A, ZFAT,
AUNIP, KMT2B, PLPP6, GK5, ZDHHC9, HELQ, ZNF280B, SLC39A7, KLF13, MATR3, SLC45A4, ATP6V0A1, GJC1, CYBA, SERINC5, TMEM102, ELOVL6, IFT70A, PDP2, TRPM4, CYBRD1, CEP57, MYH7B, ATG4D, OPA3

Set: Roxatidine
Link: https://pubchem.ncbi.nlm.nih.gov/compound/91276
